Organism: Homo sapiens
Source: Enrichr library LINCS L1000 Chem Pert
Set type: genes differentially expressed after treatment with a drug or compound
Resource: https://clue.io/

Up-regulated or higher (61):
AAK1 AASS ABCC1 ABI2 ADI1 ADRA1A ANO10 ARAP2 ASPH ATP6V0E1 BAHCC1 BBS4 CBFA2T2 CCND2 CEP72 CEP76 CNOT4 COPZ1 COQ8A CPD DCAF11 DCAF8 DNAH3 DNMT1 DSP
ECPAS EI24 ELK4 EVI5 FAM162A FERMT2 GABBR2 GAPDH GPR65 GRM4 HBB HEATR1 HMOX1 IKBKB IL16 INSL3 IPO9 ITIH4 KCND3 KCNJ5 KIAA0319L LSM14A MACO1 MARS1 MLEC
MPZL1 NPHP4 PHKA1 PPFIBP2 SFRP1 TAX1BP1 TBC1D1 TMCO1 TRAM2 VIPAS39 WASHC3

Down-regulated or lower (50):
ADAM23, AGL, ALDH3B1, AP1M2, AQP1, ARHGAP15, ARID3B, BABAM2, BCAT1, BEX4, C6orf62, CACNA1I, CACNB1, CALM1, CAPNS1, CAPRIN1, CD68, CDC14B, CDH4, CENPC, CHERP, CIB2, CLASP2, CTNNA1, CTRB2,
EML3, EPHA3, ERBIN, GABRA4, HLA-DRA, HPCAL4, HSPH1, IGHM, IL1R1, KCNJ5, KLK3, KRT8P12, LDB3, MELK, OPLAH, OR10J1, PRKACA, PVR, RNH1, SEC22B, SPX, TEDAR, ZNF821, ZNF862, ZNF91

Gene list: CPC012 HA1E 6H-BRD-K27170250-10.0
